Organism: Rattus norvegicus
Source: Enrichr library DrugMatrix
Set type: genes differentially expressed in rat or human cells and tissues after a compound
Resource: https://ntp.niehs.nih.gov/drugmatrix/

Up-regulated or higher (290):
Abtb2, Acaa2, Acadm, Acads, Acta2, Adam15, Adamtsl4, Adora3, Adra2b, Agl, Ak3, Alox15, Alpk3, Anapc2, Ankrd9, Anpep, Anxa2, Apobec1, Arf5, Arhgap21, Arid2, Arrdc1, Asic3, Atp5mc2, Atp5pb,
Atp5po, Axin1, Banf1, Baz1b, Bhlhe41, Bnip2, Brd2, Brox, Bsg, Btbd8, C1h11orf58, C20h6orf136, Capn15, Casq1, Cavin1, Cavin3, Cbx6, Ccng1, Ccnk, Ccr3, Ccr5, Cd36, Cdh13, Cdkn1a, Cidea,
Ckm, Clpx, Coa5, Col4a1, Col5a1, Cops4, Coq10a, Cox10, Cox6a2, Cryab, Csrp1, Ctbp1, Ctdsp1, Cycs, Dapk1, Degs1, Depp1, Desi2, Dhrs1, Dhrs7c, Dis3l, Dlc1, Dmac1, Dsp, Dusp2,
Dusp3, Echs1, Eef2, Efnb3, Egln1, Ehd2, Eif4e, Fabp4, Fahd1, Fam107a, Fam76a, Fech, Fh, Fhl2, Fitm1, Fkbp1a, Flna, Folr1, Foxa3, G6pd, Gask1b, Gatad2b, Gfra3, Ghdc, Ghrl,
Gja1, Gle1, Glod5, Gnb1, Grik5, Gsta2, Gzma, H1f0, Hacd1, Hadhb, Hdac1, Hemgn, Herpud1, Hhatl, Hmga2, Hnrnpa1, Hnrnph3, Hnrnpk, Hpn, Hrg, Hspa8, Hspb8, Hspe1, Id3, Idh3g,
Inhbe, Ip6k1, Irf9, Isca2, Isg20l1, Jun, Katnbl1, Kcna2, Kdelr1, Khk, Klf6, Lamp1, Lamtor1, Ldha, Leng9, Lhcgr, Lix1l, Lmod2, Map2k5, Map3k12, Mcpt1, Med1, Mgat3, Micos10, Mmp2,
Mrpl15, Mrps5, Myadm, Myh9, Ndufa10l1, Ndufb10, Ndufs7, Nedd4, Nedd8, Nipsnap1, Nlgn2, Npm1, Nptxr, Nudt4, Numb, Orm1, Oxa1l, P2rx2, P4ha2, P4hb, Pabir1, Pcmtd2, Pdia3, Pdk4, Pecr,
Per1, Perp, Pex19, Pfkl, Phb2, Phldb1, Phospho1, Pitpnm1, Pklr, Pla2g5, Plcg1, Plec, Plpp7, Pnpla2, Pnpt1, Pola2, Popdc2, Postn, Ppm1f, Ppp1cc, Ppp1r18, Ppp2r1b, Ppp4r3a, Prc1, Prdx2,
Prph, Prps1, Psmb3, Psmb7, Psmd11, Psmd3, Psme1, Ptp4a3, Ptpa, Ptpn7, Pts, Puf60, Rab11b, Rabl6, Rai14, Ramp2, Retsat, RGD1309362, RGD1561181, Rnpep, Rpl10, Rps5, Rrad, Rraga, Rreb1,
Rrp7a, RT1-Da, Rtl8a, Rxrg, S100a1, Samm50, Sars1, Schip1, Scn4a, Scn7a, Sdhb, Sdhd, Sec63, Selenop, Septin2, Serpinh1, Serpini2, Shank3, Slc12a7, Slc25a20, Slc25a3, Slc25a4, Slc3a1, Slc48a1, Slc4a3,
Slc6a18, Slpi, Smco4, Smim14, Sms, Smtn, Snx5, Sparc, Sptbn1, Srm, Srsf5, Sycn, Tacr1, Tcea3, Timp4, Tle5, Tmem14c, Tmem212, Tmem41a, Tnf, Tnfsf12, Tns1, Tob2, Tpt1, Trak2,
Trim72, Trnt1, Tsen15, Txnip, Ubqln4, Ucp2, Usp2, Vma22, Vps25, Vps51, Wbp2, Ybx1, Zeb1, Zfp280d, Zfp638

Down-regulated or lower (310):
Acadl, Acat1, Acot13, Acta1, Actr10, Adsl, Auh, Alas1, Aldh6a1, Alkbh3, Anapc5, Ankrd10, Ankrd13c, Anxa1, Aoc3, Apoe, Apoo, Araf, Arf4, Arl2bp, Arl8b, Atp5f1a, Atp5f1c, Atp5mc1, Atp5mc3,
Atp5mf, Babam2, Bckdhb, Bex3, Btbd1, Btf3, Bud31, Bzw2, C1qbp, Calm2, Casq2, Cav3, Ccdc12, Ccdc141, Ccdc167, Ccdc80, Ccl6, Cd74, Cdc42, Cdc50a, Cfap20, Chpt1, Churc1, Ciao2b, Ciapin1,
Cisd1, Clic2, Clta, Cltc, Cnn3, Col6a1, Col6a3, Commd8, Coq9, Cox7b, Cox8b, Cpt1b, Cpt2, Cr1l, Crym, Cs, Csde1, Cstb, Ctsh, Cul3, Dcn, Ddx6, Decr1, Dlat, Dnaja2,
Dnajb9, Dnajc15, Doc2g, Dusp7, Ece1, Eci3, Eef1b2, Ehd1, Eif2s2, Eif3h, Etfb, Fam162a, Fbxw5, Fgf9, Fth1, Fundc1, Gbe1, Gclm, Gdi2, Glul, Gpc1, Grpel1, Gspt1, Gstp1, Gtf2h5,
Hadh, Hand1, Hbs1l, Hmgn1, Hnrnpm, Hopx, Hprt1, Hrc, Hsbp1, Htra3, Hypk, Igfbp5, Immt, Inha, Inpp5a, Irf2bpl, Itga7, Ivd, Kcnt1, Klhl41, Lamtor2, Ldaf1, Ldhal1, Lgals1, Lmcd1,
Lnx1, LOC690109, Lrrc4b, Ltap1, Macrod1, Map1a, Mat2b, Mdh1, Mdh2, Memo1, Mfn2, Mgp, Mif, Mpc1, Mrpl11, Mrpl17, Mrpl21, Mrpl30, Mrpl4, Mrpl41, Mrpl42, Mrpl43, Mrpl45, Mrpl53, Mrps12,
Mrps23, Mrps30, Mrps35, Mrps7, Msantd4, Mtss1, Mtx2, Mybpc3, Myl3, Ndfip1, Ndufa3, Ndufa5, Ndufaf3, Ndufaf8, Ndufb11, Ndufb5, Ndufb7, Ndufs2, Ndufs6, Nek7, Nek9, Nexn, Nfib, Nme2, Nnt,
Nomo1, Nop53, Npc2, Nptn, Nrep, Pacc1, Palm2akap2, Park7, Pcbp1, Pcca, Pccb, Pdcd6, Pdp1, Pdrg1, Penk, Pgam1, Pgk1, Pitpnb, Plbd2, Pln, Pmpca, Poglut3, Polr2f, Ppfibp1, Ppp1cb,
Ppp2cb, Prkab1, Prkar1a, Psenen, Psma4, Psma5, Psma6, Psmb4, Ptcd3, Ptgr2, Ptpn11, Pxmp2, Qki, Rab5if, Rack1, Rbbp7, Rbis, Rbm8a, Resf1, Retreg1, Rnase4, Rnasek, Rnf130, Rpl12, Rpl23,
Rpl32, Rpl35a, Rpl39, Rpl6, Rps10, Rps11, Rps17, Rps19, Rps20, Rps6, Rps8, Rpsa, S100a16, Scp2, Sdf4, Selenof, Selenoh, Selenow, Serf2, Sert1, Sh3bgr, Slc30a9, Slc4a1ap, Smad5, Smap2,
Smarcc1, Snrnp27, Snrpb, Snw1, Sod1, Sod2, Son, Sorbs1, Spag9, Sparcl1, Spcs3, Spink8, Ssr2, St3gal5, Stt3b, Stx4, Sub1, Sypl1, Tagln2, Tbca, Tceal8, Tcf4, Timm10, Timm17a, Timm23,
Timm8a1, Tmed9, Tmem126a, Tmod1, Tomm20, Tpm1, Tppp3, Trappc13, Trappc2l, Tsc22d1, Tsc22d4, Tspan12, Tspan3, Tubb4b, Txn1, Txndc12, Uba2, Ube2b, Ubl3, Ubxn6, Ugp2, Uqcc2, Uqcrc2, Uqcrh, Urod,
Vdac2, Vdac3, Vegfa, Wdr1, Wsb2, Ybx3, Yju2b, Ywhah, Zfand6, Zfp36l1

Gene list: Digitoxin-1 mg/kg in Corn Oil-Rat-Heart-0.25d
